Organism: Homo sapiens
Source: Harmonizome dataset NIBR DRUG-seq U2OS MoA Box Gene Expression Profiles
Set type: drug perturbation
Association: gene-drug perturbation associations by differential expression of gene following drug perturbation
Measurement: gene expression by RNA-seq

Increased expression (186):
MT2A, UPP1, CDPF1, TGM2, FAU, PFN1, MT1E, SSR3, PFDN2, ATP6V0B, SDC4, VGF, HRNR, ZNF593, CD63, PSMB3, CDC20, KRT18, ETV4, CCL4, OCIAD2, LSM7, TIMM13, COTL1, TMSB10,
PHLDA2, NME1, EXOSC4, RNF181, MAP2K3, GSTO1, POTEF, CCL3, RPS2, MYEOV, SMAGP, GDF15, SLC3A2, KRTAP2-3, KIFC3, ETV5, RHOC, TAGLN, NNMT, ELOB, S100A2, KISS1, NOP16, GLRX, NEDD4L,
FGF5, GADD45GIP1, TOMM5, TIMP1, CCNB1, SYTL3, TXNRD2, OAZ1, MDH2, CAPN15, MFSD2B, EMC6, GADD45A, YWHAB, HMGA1, CLIC1, TM4SF1, NME1-NME2, PSMB1, RPSA, PSMD2, CCT2, NANS, SNU13, MRPL24,
BUD23, TMEM147, FARSA, PPP1R14B, AVPI1, MRPL13, IL18, PTTG1, SAA2, ARF4, PUF60, SCG5, EIF3K, VSTM1, NDUFB9, CD59, ARPC4-TTLL3, TMBIM6, RSL24D1, SCO2, CXCL3, COX6A1, EMILIN2, CCT4, RPL29,
FASTKD4, KRT34, CSF3, CCT5, RPS19BP1, NFKBIE, C11orf24, PSMA5, NPY1R, CCDC85B, MRPL36, G0S2, IMP4, PTPRF, ENO1, MRPL41, NR4A2, BTN3A3, PTGES3L-AARSD1, CCND2, TMED3, SLC38A1, PSMB6, TRIB3, FOSL1,
S100A6, MRPL15, RIN3, PXDN, ITM2C, PPIF, ESM1, MRPS2, CPEB2, PDLIM4, RRAD, BAX, LDHA, EBNA1BP2, NAV3, PRELID1, RHOF, RPS24, RPS13, SLC25A21, PRDX4, NR4A3, SPNS1, SFT2D1, LINC02762,
PSMB2, RPLP2, EPHA2, MRPL20, PSMA7, ARC, CYSTM1, CSF2, ATP5F1E, SLC25A37, RBM14-RBM4, CLMB, NHLH1, EEF1AKMT4, REXO2, FOXD1, MYL12A, EXTL3, DNMBP, MYC, AURKAIP1, HSPA8, LSM10, UFM1, XAGE1A,
MT1H, ARL14, WDR74, DCLK1, TIMM50, SLC20A1, AREG, PHC2, EVA1A, MCL1, TPD52L2

Decreased expression (188):
TUBB UBE2C MAGED1 TMSB4X TOP2A WNT11 CPA4 PDXK CENPM RRM2 JPT1 GABARAP CXCL14 MFAP2 MCM3 EDN2 TUBB4B CDCA3 TPM1 SSC4D HSPA1A CLU DHRS2 IDH2 CLPTM1L
MAGED4B CALM2 MXD3 TNNI3 ASIC1 C19orf81 CNPY4 SCD SLC12A7 OLFML3 SNRPA FADS2 PDZD2 HSPB1 PDLIM1 C1orf198 RAB11FIP4 TUBA1C GPC1 HDLBP PCLAF COL1A1 TMEM37 CSDC2 PLCXD1
RPL3 GSDMD LRRN1 CKAP5 TK1 TUBA3C SYNPO BMP4 TLN1 TUBG1 FEN1 FAM110A GSTM4 EHD2 TRIR UBL4A STMN1 ARHGEF40 RNF187 EEF1A2 LOXL4 NCAPH2 MYL6 TPGS2 HNRNPDL
MCM6 ZDHHC12 ARL6IP1 EEF1A1 ROGDI MCM7 FOXS1 SERPINH1 PACSIN3 MARCKSL1 JUND AP1M2 AP2A1 CBX5 NPPC ENO2 RASA4B TCEAL2 MCM5 HSD17B4 GINS2 NCAPD2 GNAS HES6 PTOV1
ABHD4 DYSF TEDC2 KRT80 P4HA2 DNAJB1 LMCD1 SLC22A17 ABLIM1 COL16A1 SLC25A1 CYBC1 PMEPA1 PPP4C PRR36 TNNT1 PMM1 TCEA2 ERG28 MAB21L4 HNRNPD USP5 CDC25C IMPA2 FANCG
PCYT2 SMARCA4 CCDC167 GLIPR2 HDGFL2 VPS72 MYH10 SLC29A1 GADD45B AURKB CACFD1 RARRES2 E2F1 KCNMB4 ABHD12 SDC3 ANAPC11 RNF5 FLOT2 EVL LAMTOR4 MOV10 RAB43 TUBB2B SAMD11
PHLDB1 TNS3 NRM AP2M1 VAMP2 GLI2 DNAJC1 ZFPL1 CRABP2 MELK MAPK7 FXYD6-FXYD2 RING1 GSN MAGED2 CARHSP1 PIANP BCAR1 ARHGEF39 GTF2IRD1 COG4 PHGDH LACTB LRRC57 ACKR3
CXXC5 HAPLN1 ESYT1 HNRNPA2B1 MMP2 PFDN1 SCX KPNB1 NOTCH3 FZR1 SPARC SYNGR1 NCSTN

Gene set: AE-22-QI24_10uM
Dose=10uM, Mozavaptan, Vasopressin (AVP) V2 Antagonists targeting AVPR2 (Novartis, 119369)
Link: https://pubchem.ncbi.nlm.nih.gov/compound/119369
